Set: Pioglitazone_NCI-H2030
Species: Homo sapiens
Database: Harmonizome dataset Tahoe Therapeutics Tahoe 100M Perturbation Atlas
Description: Pioglitazone perturbation in NCI-H2030 cell line (Tahoe Therapeutics)
Set type: drug perturbation
Association: gene-drug perturbation associations by differential expression of gene following drug perturbation
Measurement: gene expression by RNA-seq

Increased expression (100):
HSP90AB1, TFPI2, AKAP12, HNRNPA2B1, CRIM1, HSP90B1, EEF2, PTK2, HNRNPA1, MACF1, FGB, PPP1R15A, ITGB1, ERRFI1, TPM3, HNRNPU, MCL1, FAM168A, SLC2A3, DYNC1H1, HNRNPC, CALR, PABPC1, GPRC5A, RPS4Y1,
ERBIN, ASH1L, HSP90AA1, KMT2E, P4HB, FMNL2, SAMD4A, APP, TM4SF1, RTN4, NEDD4L, CAMTA1, PPP3CA, BNIP3L, AP2B1, ELL2, PCBP2, PDIA6, STAT3, PSMD14, MYH9, SPTBN1, UBASH3B, ADAM9, MLLT10,
CSNK1A1, UBAP2L, KHDC4, HERC4, FLNB, HNRNPH3, KIF5B, PLOD2, TPD52, EEF1A1, WDR43, SYNCRIP, TRA2A, HIVEP2, KDM3A, ERO1A, B2M, WIPF2, USP36, CALU, KMT2C, APLP2, FNBP1L, SF3B1, MSN,
PNN, GANAB, ARIH1, HELZ, YTHDC1, ANXA2, TAGLN2, COPA, CANX, RBPJ, CLU, TNRC6B, HNRNPK, JAK1, HNRNPA3, EEF1G, OSBPL9, HNRNPM, ADAM17, UBR5, PDIA3, MYOF, MKLN1, EWSR1, EIF4B

Decreased expression (100):
MT2A, ROBO2, GAPDH, PDE4D, FTH1, FTL, TMSB10, TXNRD1, ACTG1, PM20D1, IER3, HSPA5, COXFA4L3, GRAMD1B, RPLP1, PITPNC1, NRG1, BICC1, IGF2, RPL35A, RPS8, S100A10, CYP1B1, NQO1, TFPI,
ATP5F1E, EFNA5, RPS19, SLC38A2, HMGB1, RPS21, THSD4, MAML3, BASP1, RPS23, RPL19, WWOX, OSMR, CXCL8, RPL34, SLC38A1, S100A6, RPL17-C18orf32, DOCK4, RPS25, SIPA1L1, RPS6, ITGA2, MAP3K20, PTPRM,
CYP24A1, KYNU, FHIT, RSPO3, RPL12, RPS20, EIF1, EDIL3, AP3B1, NFE2L2, LGALS1, SERPINE2, GNAS, SLC7A11, SRP14, RPL36, RPL38, RPL27, RPLP0, RPL9, PHLDB2, NEGR1, RPS11, CCL2, UBB,
MARCKS, EGR1, FBXL17, RPS16, TUBB, RPS5, PARD3B, BABAM2, LRMDA, TKT, SSH1, NAV3, COTL1, EIF4G3, SLC25A37, STC1, PTGS2, RPL30, FAU, TUBA1B, MT1X, UQCRB, NHS, UBA52, IMMP2L
